Gene set: 10-methoxyharmalan-1743
Species: Homo sapiens
Database: Harmonizome dataset CMAP Signatures of Differentially Expressed Genes for Small Molecules
Set type: small molecule perturbation
Association: gene-small molecule associations by differential expression of gene following small molecule perturbation
Measurement: gene expression by microarray

Increased expression (99):
AAK1 ACOT7 ACOX3 ADAM8 AKAP13 ALDH1L1 ALG13 APP ARHGEF38 ARL4C ASMTL BCAT1 BMAL1 C1orf105 CACNG4 CCDC177 CD101 CHAF1B CIITA CLN8 CNTNAP1 CPSF4 DHX38 ENOX2 FBXO42
FCER2 FES FLOT1 FNDC3A FZR1 GAP43 GIT2 HBEGF HDAC7 HMGN5 IFITM3 KIF5C KLF6 LIG3 LY6G6C MAPKAPK2 MED20 METTL13 MFN1 MT1E MT1F MT1G MT1H MT1HL1 MT1X
MT2A MTERF4 MXRA8 MYT1 NADK NCAPH NDRG2 NIPAL2 NSD3 OCRL OSBP OSBPL2 PAK4 PBXIP1 PHB1 PHF24 PIGV PIK3IP1 PLCB1 PLCD1 PLCG1 PLEKHO1 PRDM11 PTGDS RHOBTB2
RHOT2 RNASEL RRP12 RUNDC3A SAFB SDF2L1 SEMA4F SH2D2A SIDT2 SKIC8 SNX19 SPIDR STK25 SYNGR2 TM9SF4 TMT1A TNFRSF21 TRAF1 TRAPPC12 USF2 USP20 ZC3H12A ZMYND8 ZNF821

Decreased expression (99):
ASB13, PIP4K2C, ZNF443, ASTE1, KAT2B, UGDH, KDM5C, RP2, ZNF226, ANKRD11, PTPN4, FPGS, ISG15, PARM1, TSPYL2, ZNF804A, METTL22, ZNF350, TIMM10B, ZNF337, ZNF468, ENTR1, PRELID3B, HIRA, AP5S1,
PEX14, INO80D, SELP, C1GALT1, ZW10, RCBTB1, PARG, MAGOHB, SLC25A24, ADPRM, SPIN1, PIP5K1C, PRKAB2, DDX41, SRBD1, CEP72, MAN1C1, PNRC1, MGAM, SCMH1, PLIN3, NECAB3, CMTR1, EDC4, RPL23AP32,
MTG1, OGDH, PGAP4, ACP6, CTDNEP1, PIK3C2B, RHPN1-AS1, ADTRP, DRAM1, RNPEPL1, GRAMD4, HSPBP1, ZNF629, SCML2, XPC, MPP3, RCL1, XYLT1, CD248, CISD1, FBXW4, KPNA4, GUSBP3, CTSL, ZNF189,
ZIM2, SUZ12P1, TRIM9, C1QTNF1, MICB, OVGP1, NDUFC1, ADRB2, MINDY3, TOMM22, SFMBT1, CBL, OGFRL1, CSAD, TTI2, TINF2, EXD2, LOC202181, BCL10, FRAT2, ERCC6, DRD5, ACTMAP, MTHFS
